Organism: Homo sapiens
Source: Enrichr library RNAseq Automatic GEO Signatures Human
Set type: genes differentially expressed between conditions of a GEO RNA-seq study

Up-regulated or higher (250):
SPATA13, PSAP, NCOA1, ASNS, PCSK6, NFIL3, TRIM16, SASH1, MTCL1, PPP1R15A, RAPGEF2, CACNG4, MPPED1, TPM1, TUBA1A, ST3GAL1, CERS2, LXN, MISP, PPP1R18, TGFBI, ST3GAL5, TMEM120B, CREBRF, CLEC3A,
ACSL1, TSC22D2, TANC2, NOS3, KLF13, GPRC5A, TNFRSF12A, LFNG, BCL9L, NKAIN1, KLHDC7B, SPIRE1, MAP1B, BTG2, FTH1, JUP, STX1A, LRRN2, SMAD3, RPS6KL1, HMOX1, GRM4, BASP1, IGFBP3, ARFGEF3,
PMEPA1, ST3GAL4, ARNT2, ATP8B2, COBL, MYH14, AHRR, CLU, MEX3B, COL5A1, TXNRD1, COL27A1, TUBB3, SIX4, S100A10, EPHA4, BBC3, CYP1A1, EFR3B, TRAK1, EPAS1, BMF, PCDH1, KIF12, TSC22D3,
SH3BP4, DTNA, ATF3, ADCY5, LIMCH1, RND3, AAK1, ZDHHC7, CACNA1H, ZFP36L1, CEBPG, NR3C1, AHR, TRIB1, NUPR1, BHLHE40, TTC9, GADD45A, HSPA5, HYOU1, ZDHHC8BP, TIMP2, OCLN, NEDD9, SCNN1A,
CH507-42P11.8, SOCS2, EZR, YPEL2, KRT80, SESN2, ERRFI1, RNF150, PPP2R2C, IGHG1, DCLK1, DCDC2, TMPRSS2, UNC5B, NRCAM, ETS2, FOXP4, NFKBIA, INHBB, ENC1, ACKR3, SYNGR3, SHISA2, PLEKHH2, SNED1,
MTURN, SLFN5, ATF4, PAWR, WWC1, MICAL1, CPEB2, HIVEP2, MAP1LC3B, COL18A1, SKIL, L1CAM, GRAMD1A, PTPN21, ACSS1, JUNB, KLF6, ZNFX1, MYO1B, CD22, MAFG, UGDH, BMP7, SDC1, KLF4,
ZNF217, TMOD2, AKIRIN2, CLIP1, SAT1, PRICKLE2, DBN1, SLC7A11, CYRIB, CDYL, COBLL1, SLC3A2, RIOK3, ITPR1, NACC2, TNFRSF21, PLEKHB2, CD24, NOL4L, GALNT10, SLC6A9, LAMC1, PMP22, PAK2, SH3BGRL,
ACHE, IL13RA1, CTNND2, TOM1L2, STAT3, KIAA0513, CTSL, KRT15, SLC9A7, GRB10, TRIM16L, TP53INP2, STX3, CLDN4, TGFB2, CLSTN2, TP53INP1, TIMP3, ANXA2, DDIT3, IRF6, MYO5A, AGR3, OPTN, ADGRG1,
LDLRAD4, AQP3, CDYL2, MGLL, ZYX, CAMK2N1, SAMD4A, LHFPL2, ENTREP1, MACC1, IER5, TSPAN3, PGM2L1, CDKN1A, NECTIN4, GDF15, TUFT1, ID3, PHLDB2, CORO2A, STK40, ABCC3, IFFO2, ELF3, MEF2D,
ANXA9, TSPAN1, KRT13, NT5E, CCPG1, PAPSS2, AKR1C2, S100P, LGALS3, IDS, JUN, CAPN13, ATP8A1, PTPN12, PHLPP2, SLC6A8, NRP1, SLC9A1, PPL, SQSTM1, BMERB1, ABCG1, HRK, BCAS1, KIF5C

Down-regulated or lower (250):
ABCA12, ADAMTS19, ADD3, ADRA2A, ALDOC, AMFR, AMIGO2, ANLN, ANP32E, ARHGAP11A, ARHGAP11B, ARHGEF19, ARHGEF26, ARLN, ASF1B, ASPM, ATAD2, AURKA, AURKB, BIRC5, BLM, BNIP3, BRCA1, BRCA2, BRIP1,
BUB1, BUB1B, C21orf58, C6orf141, CASP14, CAV1, CBX5, CCN5, CCNA2, CCNB1, CCNB2, CCND1, CD47, CDC20, CDC45, CDC6, CDCA3, CDCA5, CDCA7, CDCA8, CDK1, CDK2, CDT1, CENPF, CENPU,
CIP2A, CIT, CKS1B, COL21A1, COPS9, COX6C, CXCL12, CYP4F11, DARS2, DCPH1, DDX11, DEK, DHFR, DLC1, DLGAP5, DNM1, DTYMK, DYNC2I2, E2F1, E2F2, ELOVL2, ELP2, ESPL1, FAM111B, FAM234B,
FANCA, FANCD2, FANCI, FDFT1, FEN1, FOXM1, FREM2, FRMD4A, GAPDH, GFRA1, GINS1, GJA1, GLA, GPSM2, GREB1, GRIK3, GSTM3, GSTZ1, H2AX, H2AZ1, HACL2, HELLS, HJURP, HMGB1, HMGB2,
HMGN2, HNRNPM, IGF1R, IGFBP4, INCENP, INSYN1, IQGAP3, IRX3, ISOC1, JAK2, KIF11, KIF15, KIF18B, KIF20A, KIF23, KIF2C, KIF4A, KIFC1, KNL1, KNTC1, KPNA2, KRT18, KRT8, LAMA3, LDHA,
LGALS1, LMNB1, MAD2L1, MALRD1, MCM10, MCM2, MCM3, MCM4, MCM5, MCM6, MCM7, MED13L, MEGF9, MELK, MIF, MKI67, MT-CO2, MT-CO3, MTHFD1, MYBL1, MYBL2, MYL6B, MYO16, MYOF, NAALADL2,
NASP, NCAM2, NCAPD2, NCAPG2, NDC80, NDRG1, NEMP1, NPY1R, NSD2, NUCKS1, NUSAP1, OLFM1, PAICS, PAN2, PCDH10, PCLAF, PCNA, PDK1, PGAM1, PGK1, PGR, PIK3R1, PKIB, PKM, PKMYT1,
PLCXD1, PLIN4, PLIN5, PLK1, PLOD2, POLD1, POLQ, PPFIA4, PPM1K, PRC1, PRKDC, PRLR, PRR11, QPRT, RACGAP1, RAD51C, RBBP8, RCCD1, RECQL4, REL, RFC3, RNASEH2A, RRM2, SELENBP1, SFXN2,
SGK3, SIAH2, SKA3, SKP2, SLC39A6, SLC39A8, SLC6A14, SMC2, SMC4, SPAG5, SPANXA1, SPANXA2, SPOCD1, SPTSSB, STMN1, SULF1, SYNE2, TACC3, TCF19, TET2, TEX14, TFF1, THBS1, THSD4, TICRR,
TIMELESS, TK1, TMEM164, TMPO, TMT1A, TONSL, TOP2A, TPBG, TPI1, TPX2, TROAP, TUBA1B, TYMS, UBE2C, UBE2S, UBE2T, UHRF1, UNG, WDR62, XBP1, XRCC2, ZNF367, ZNF703, ZNF773, ZWINT

Gene list: H3B05942 E2 Standard Care GSE115609 1
Study: GSE115609
